Gene list: BRD-K66960754
Species: Homo sapiens
Database: Harmonizome dataset LINCS L1000 CMAP Chemical Perturbation Consensus Signatures
Set type: small molecule perturbation
Association: gene-small molecule associations by differential expression of gene following small molecule perturbation
Measurement: gene expression by L1000 assay

Increased expression (2):
ADAM10, SEMA5A

Decreased expression (15):
ACAT2, PDE7B, CLDN15, TBXT, EDDM3A, GDNF, HOXA2, VPS28, GPR88, TACC3, SCML2, NXF2, CDCA4, CDC20, RSPH6A
